CPC007 HT29 24H-BRD-A47816767-10.0
Homo sapiens, Enrichr library LINCS L1000 Chem Pert

Set type: genes differentially expressed after treatment with a drug or compound
Resource: https://clue.io/

Up-regulated or higher (40):
- ADH5 (alcohol dehydrogenase 5 (class III), chi polypeptide)
- CEP76 (centrosomal protein 76)
- ATP2A3 (ATPase sarcoplasmic/endoplasmic reticulum Ca2+ transporting 3)
- ALDH3A1 (aldehyde dehydrogenase 3 family member A1)
- CACNB1 (calcium voltage-gated channel auxiliary subunit beta 1)
- CDHR1 (cadherin related family member 1)
- HEMK1 (HemK methyltransferase 1, mitochondrial release factors N(5)-glutamine)
- MYO1F (myosin IF)
- ARHGAP22 (Rho GTPase activating protein 22)
- SNCA (synuclein alpha)
- MVB12B (multivesicular body subunit 12B)
- SMC1A (structural maintenance of chromosomes 1A)
- GNA15 (G protein subunit alpha 15)
- ERAP1 (endoplasmic reticulum aminopeptidase 1)
- ANKRA2 (ankyrin repeat family A member 2)
- LEPR (leptin receptor)
- ADCY2 (adenylate cyclase 2)
- JUN (Jun proto-oncogene, AP-1 transcription factor subunit)
- MAIP1 (matrix AAA peptidase interacting protein 1)
- NOSIP (nitric oxide synthase interacting protein)
- ARHGAP19 (Rho GTPase activating protein 19)
- CCL18 (C-C motif chemokine ligand 18)
- ERLIN1 (ER lipid raft associated 1)
- APOE (apolipoprotein E)
- ATP2B1 (ATPase plasma membrane Ca2+ transporting 1)
- CCDC106 (coiled-coil domain containing 106)
- ASRGL1 (asparaginase and isoaspartyl peptidase 1)
- ADM (adrenomedullin)
- FAM149B1 (family with sequence similarity 149 member B1)
- TBC1D1 (TBC1 domain family member 1)
- TCERG1 (transcription elongation regulator 1)
- CPA4 (carboxypeptidase A4)
- COL8A2 (collagen type VIII alpha 2 chain)
- CDH3 (cadherin 3)
- GYS1 (glycogen synthase 1)
- DNAH9 (dynein axonemal heavy chain 9)
- ARID4B (AT-rich interaction domain 4B)
- C2CD5 (C2 calcium dependent domain containing 5)
- CCL25 (C-C motif chemokine ligand 25)
- C5 (complement C5)

Down-regulated or lower (41):
ATP6V1E1, PLCB3, BID, ABCG1, DHRS2, PTPN13, ATP7A, FKBP14, ALDH4A1, CDK10, ECEL1, MBNL1, PSMD10, GAPDH, WASHC3, GTF2E2, BUB1, ARL6IP4, DLGAP1, CEP104, CLEC1B, ITGA7, ALG8, CHRNA5, NUP133,
POLG2, AKAP1, ARHGAP26, ALDOA, TMEM109, IFNA2, ADCY9, HHLA1, CLEC16A, CHML, FAM174B, DBI, CASKIN2, CCNC, PPID, ALDH9A1
